Set: CPC018 NPC 24H-rottlerin ncgc00025228-11-10.0
Species: Homo sapiens
Database: Enrichr library LINCS L1000 Chem Pert
Set type: genes differentially expressed after treatment with a drug or compound
Resource: https://clue.io/

Up-regulated or higher (81):
- GYS1 (glycogen synthase 1)
- NR3C1 (nuclear receptor subfamily 3 group C member 1)
- PPP1R14B (protein phosphatase 1 regulatory inhibitor subunit 14B)
- STK10 (serine/threonine kinase 10)
- ITGA10 (integrin subunit alpha 10)
- CD81 (CD81 molecule)
- ERLIN1 (ER lipid raft associated 1)
- NUP88 (nucleoporin 88)
- CDHR1 (cadherin related family member 1)
- GNB1L (G protein subunit beta 1 like)
- CAPG (capping actin protein, gelsolin like)
- UBE2C (ubiquitin conjugating enzyme E2 C)
- PPARG (peroxisome proliferator activated receptor gamma)
- SNCA (synuclein alpha)
- PCDH7 (protocadherin 7)
- TAF1D (TATA-box binding protein associated factor, RNA polymerase I subunit D)
- LITAF (lipopolysaccharide induced TNF factor)
- ASRGL1 (asparaginase and isoaspartyl peptidase 1)
- CYP2R1 (cytochrome P450 family 2 subfamily R member 1)
- SNX11 (sorting nexin 11)
- AGFG2 (ArfGAP with FG repeats 2)
- CCKAR (cholecystokinin A receptor)
- C5 (complement C5)
- CACNA1I (calcium voltage-gated channel subunit alpha1 I)
- GRID2 (glutamate ionotropic receptor delta type subunit 2)
- ANKRD12 (ankyrin repeat domain 12)
- CLN3 (CLN3 lysosomal/endosomal transmembrane protein, battenin)
- CHIC2 (cysteine rich hydrophobic domain 2)
- ITGB5 (integrin subunit beta 5)
- SYNGR3 (synaptogyrin 3)
- GNAT1 (G protein subunit alpha transducin 1)
- EIF3A (eukaryotic translation initiation factor 3 subunit A)
- PPCDC (phosphopantothenoylcysteine decarboxylase)
- SLC27A3 (solute carrier family 27 member 3)
- KDM4B (lysine demethylase 4B)
- CMAS (cytidine monophosphate N-acetylneuraminic acid synthetase)
- PANX1 (pannexin 1)
- CPA4 (carboxypeptidase A4)
- NPR2 (natriuretic peptide receptor 2)
- CBLL1 (Cbl proto-oncogene like 1)
- DYNC2LI1 (dynein cytoplasmic 2 light intermediate chain 1)
- PMAIP1 (phorbol-12-myristate-13-acetate-induced protein 1)
- ADH5 (alcohol dehydrogenase 5 (class III), chi polypeptide)
- RFX1 (regulatory factor X1)
- APOE (apolipoprotein E)
- CTRB2 (chymotrypsinogen B2)
- JUN (Jun proto-oncogene, AP-1 transcription factor subunit)
- DCAF10 (DDB1 and CUL4 associated factor 10)
- COL8A2 (collagen type VIII alpha 2 chain)
- DTL (denticleless E3 ubiquitin protein ligase adapter)
- CEP97 (centrosomal protein 97)
- DOCK6 (dedicator of cytokinesis 6)
- CYP2J2 (cytochrome P450 family 2 subfamily J member 2)
- SMC1A (structural maintenance of chromosomes 1A)
- KDM4A (lysine demethylase 4A)
- ADAM10 (ADAM metallopeptidase domain 10)
- PTK2B (protein tyrosine kinase 2 beta)
- PCDH1 (protocadherin 1)
- PRKAG2 (protein kinase AMP-activated non-catalytic subunit gamma 2)
- CYP2W1 (cytochrome P450 family 2 subfamily W member 1)
- LHX1 (LIM homeobox 1)
- CREB1 (cAMP responsive element binding protein 1)
- ATP6V0E1 (ATPase H+ transporting V0 subunit e1)
- CCL25 (C-C motif chemokine ligand 25)
- BTF3P11 (basic transcription factor 3 pseudogene 11)
- AKT3 (AKT serine/threonine kinase 3)
- ITGB6 (integrin subunit beta 6)
- CD40 (CD40 molecule)
- MAIP1 (matrix AAA peptidase interacting protein 1)
- THAP11 (THAP domain containing 11)
- KANSL1L (KAT8 regulatory NSL complex subunit 1 like)
- RRP8 (ribosomal RNA processing 8)
- LIMK1 (LIM domain kinase 1)
- NRP2 (neuropilin 2)
- ANP32A (acidic nuclear phosphoprotein 32 family member A)
- GREM2 (gremlin 2, DAN family BMP antagonist)
- ASB4 (ankyrin repeat and SOCS box containing 4)
- MVB12B (multivesicular body subunit 12B)
- ENDOU (endonuclease, poly(U) specific)
- GPAA1 (glycosylphosphatidylinositol anchor attachment 1)
- RBM15B (RNA binding motif protein 15B)

Down-regulated or lower (54):
CCDC40, BCKDK, DBP, ITCH, KIFBP, CHMP6, PAFAH1B3, HMBS, ATP2B2, ZNF83, BID, ARHGAP35, GUK1, ARL1, APPBP2, GABRG2, COPZ2, CNOT4, FLAD1, DDOST, OXCT1, FLJ11292, APRT, NRIP1, FBXL12,
H2AC6, ALDH1A3, ATP6V1E1, EED, GPX7, CASP3, CDKL3, ALOX5AP, BCAT2, TGFBR2, BCL10, CCDC33, DHRS2, FOLH1, PTK2, ZNF862, PPID, HSPG2, AHCYL2, ATP6V1D, FAS, IKBKE, KCND3, CAPRIN2, ZNF821,
GUCY1A2, DDX18, STAT5B, RETREG2
